CPC005 VCAP 24H-dihomo-gamma-linolenic acid-10.0
Homo sapiens, Enrichr library LINCS L1000 Chem Pert

Set type: genes differentially expressed after treatment with a drug or compound
Resource: https://clue.io/

Up-regulated or higher (10):
ADCYAP1 ARID4B CDC40 CFH CYP2A6 DPM2 KAT7 KHDRBS3 MYCBP SMARCA4

Down-regulated or lower (21):
- CALU (calumenin)
- ELK4 (ETS transcription factor ELK4)
- HNRNPH3 (heterogeneous nuclear ribonucleoprotein H3)
- APOC4 (apolipoprotein C4)
- RRN3 (RNA polymerase I transcription factor RRN3)
- BEX4 (brain expressed X-linked 4)
- PHC1 (polyhomeotic homolog 1)
- NOS2 (nitric oxide synthase 2)
- L1CAM (L1 cell adhesion molecule)
- NOTCH2 (notch receptor 2)
- ZWILCH (zwilch kinetochore protein)
- ALDH9A1 (aldehyde dehydrogenase 9 family member A1)
- KDR (kinase insert domain receptor)
- COL4A3 (collagen type IV alpha 3 chain)
- ATF1 (activating transcription factor 1)
- DNASE2 (deoxyribonuclease 2, lysosomal)
- CLEC1B (C-type lectin domain family 1 member B)
- ALDOA (aldolase, fructose-bisphosphate A)
- ASAP2 (ArfGAP with SH3 domain, ankyrin repeat and PH domain 2)
- LRP10 (LDL receptor related protein 10)
- DOCK6 (dedicator of cytokinesis 6)
